Gene list: clenbuterol-1613
Species: Homo sapiens
Database: Harmonizome dataset CMAP Signatures of Differentially Expressed Genes for Small Molecules
Set type: small molecule perturbation
Association: gene-small molecule associations by differential expression of gene following small molecule perturbation
Measurement: gene expression by microarray

Increased expression (100):
- TPM4 (tropomyosin 4)
- AXL (AXL receptor tyrosine kinase)
- CXCR4 (C-X-C motif chemokine receptor 4)
- LRRC37A2 (leucine rich repeat containing 37 member A2)
- ID2 (inhibitor of DNA binding 2)
- DOCK4 (dedicator of cytokinesis 4)
- ACOT9 (acyl-CoA thioesterase 9)
- RASGRP2 (RAS guanyl releasing protein 2)
- SH2D2A (SH2 domain containing 2A)
- SDC2 (syndecan 2)
- IL1RN (interleukin 1 receptor antagonist)
- CD86 (CD86 molecule)
- GPR183 (G protein-coupled receptor 183)
- PDE8A (phosphodiesterase 8A)
- PLSCR1 (phospholipid scramblase 1)
- RALGAPB (Ral GTPase activating protein non-catalytic subunit beta)
- AHR (aryl hydrocarbon receptor)
- SPN (sialophorin)
- PECAM1 (platelet and endothelial cell adhesion molecule 1)
- MICAL2 (microtubule associated monooxygenase, calponin and LIM domain containing 2)
- HBEGF (heparin binding EGF like growth factor)
- PTGS2 (prostaglandin-endoperoxide synthase 2)
- KYNU (kynureninase)
- NRP1 (neuropilin 1)
- CCL20 (C-C motif chemokine ligand 20)
- SHFL (shiftless antiviral inhibitor of ribosomal frameshifting)
- PDE3B (phosphodiesterase 3B)
- ALCAM (activated leukocyte cell adhesion molecule)
- NR4A2 (nuclear receptor subfamily 4 group A member 2)
- ANXA1 (annexin A1)
- CCR1 (C-C motif chemokine receptor 1)
- PTGS1 (prostaglandin-endoperoxide synthase 1)
- NEAT1 (nuclear paraspeckle assembly transcript 1)
- AKAP13 (A-kinase anchoring protein 13)
- GABARAPL1 (GABA type A receptor associated protein like 1)
- NACA4P (NACA family member 4, pseudogene)
- BNIP3 (BCL2 interacting protein 3)
- SMOX (spermine oxidase)
- SAT1 (spermidine/spermine N1-acetyltransferase 1)
- OGFRL1 (opioid growth factor receptor like 1)
- JUN (Jun proto-oncogene, AP-1 transcription factor subunit)
- RAB31 (RAB31, member RAS oncogene family)
- NT5E (5'-nucleotidase ecto)
- PPARG (peroxisome proliferator activated receptor gamma)
- PPP1R16B (protein phosphatase 1 regulatory subunit 16B)
- H2BC6 (H2B clustered histone 6)
- FTH1P5 (ferritin heavy chain 1 pseudogene 5)
- PTGDS (prostaglandin D2 synthase)
- NINJ1 (ninjurin 1)
- TNFSF10 (TNF superfamily member 10)
- MAP4K3 (mitogen-activated protein kinase kinase kinase kinase 3)
- RGS13 (regulator of G protein signaling 13)
- BTG1 (BTG anti-proliferation factor 1)
- VPS26C (VPS26 endosomal protein sorting factor C)
- GAB2 (GRB2 associated binding protein 2)
- FAM153A (family with sequence similarity 153 member A)
- CD83 (CD83 molecule)
- ENO2 (enolase 2)
- PRKD3 (protein kinase D3)
- THBS1 (thrombospondin 1)
- SLC16A10 (solute carrier family 16 member 10)
- SRCAP (Snf2 related CREBBP activator protein)
- ZBTB7A (zinc finger and BTB domain containing 7A)
- ZNF518A (zinc finger protein 518A)
- TIMP1 (TIMP metallopeptidase inhibitor 1)
- OLR1 (oxidized low density lipoprotein receptor 1)
- PLPP1 (phospholipid phosphatase 1)
- NEMP1 (nuclear envelope integral membrane protein 1)
- IL1B (interleukin 1 beta)
- ASCC1 (activating signal cointegrator 1 complex subunit 1)
- RGS16 (regulator of G protein signaling 16)
- NR4A3 (nuclear receptor subfamily 4 group A member 3)
- S100A10 (S100 calcium binding protein A10)
- FTH1 (ferritin heavy chain 1)
- KIFAP3 (kinesin associated protein 3)
- ZBTB43 (zinc finger and BTB domain containing 43)
- ARHGAP33 (Rho GTPase activating protein 33)
- SAMD9 (sterile alpha motif domain containing 9)
- CYTIP (cytohesin 1 interacting protein)
- SLC6A8 (solute carrier family 6 member 8)
- LY6G6C (lymphocyte antigen 6 family member G6C)
- BNIP3L (BCL2 interacting protein 3 like)
- IGSF6 (immunoglobulin superfamily member 6)
- EPB41L3 (erythrocyte membrane protein band 4.1 like 3)
- NR4A1 (nuclear receptor subfamily 4 group A member 1)
- IER3 (immediate early response 3)
- ZNF318 (zinc finger protein 318)
- ISG15 (ISG15 ubiquitin like modifier)
- ANKRD12 (ankyrin repeat domain 12)
- RGS1 (regulator of G protein signaling 1)
- RPL13P5 (ribosomal protein L13 pseudogene 5)
- PLS1 (plastin 1)
- PTPRE (protein tyrosine phosphatase receptor type E)
- DDAH2 (DDAH family member 2, ADMA-independent)
- ELF4 (E74 like ETS transcription factor 4)
- PLOD2 (procollagen-lysine,2-oxoglutarate 5-dioxygenase 2)
- PPP2R5C (protein phosphatase 2 regulatory subunit B'gamma)
- IL10RA (interleukin 10 receptor subunit alpha)
- IL24 (interleukin 24)
- PAM (peptidylglycine alpha-amidating monooxygenase)

Decreased expression (100):
A1CF, ARHGAP10, ATAD3A, BCL7B, BIN2, C11ORF48, C11orf68, CA2, CAD, CBR1, CCP110, CD302, CD33, CETN3, CHAC1, CHST12, CIDEB, CRYBG3, CSF3R, CTDP1, CTSG, DDX21, DENND1A, DFFA, DGLUCY,
DNAJC3, DPH2, EIF2B3, EIF4EBP1, EMC9, ERCC2, EXOSC5, FABP5, FAM174C, FARSA, FHIP2B, FKTN, GADD45A, GATC, GPD1L, GTF2H4, GTPBP3, H2AC25, HDAC9, KDM5C, LAMP5, MCAT, MCM3AP-AS1, METTL1, MPP3,
MRPL2, MTCH2, NAT10, NCBP3, NPM3, NUBP1, PAK1IP1, PDXDC1, PES1, PEX7, PFDN2, PFKM, PLA2G4A, PNO1, POGLUT1, PRTN3, PSAT1, PTGES2, PTPN4, PUDP, PUM3, PUS1, PUS7, PWP2, PYCR1,
RPS6KA4, RUVBL1, RWDD3, SLC39A14, SLC39A4, STEAP3, STRA13, TAF15, TCTN2, TFB2M, TIMCC, TIMM13, TIMM9, TMA16, TRAF3, TRMT13, TTC27, UBE2NL, UNG, UROS, UTP11, UTP20, WDR12, ZBED1, ZPR1
